Organism: Homo sapiens
Source: CM4AI KOLF21J CRISPRi Gene Perturbation Atlas, Harmonizome

Up-regulated genes (234):
UBB, HPD, ZPLD1, UPK3A, SOST, RLN1, P2RY6, SAP30L, LRRC32, ATOH8, MUC20, KLLN, SORCS2, CLBA1, CD48, THSD1, CSF1R, AGBL1, ETFB, LEFTY2, GPR26, ZNF154, DLX5, SAA4, REG4,
EXTL3, TBC1D3L, SYTL3, H3-5, ENDOU, FA2H, MORN1, C9orf57, ASB4, H4C14, TXNRD1, C11orf96, CTXN3, GREM1, NOL10, KCNC2, KIF17, CTXND1, BBS5, CMTM5, HEPACAM, EBF4, P2RX1, NF2, VWA3A,
DHH, H2AC17, DSPP, OTULIN, NSMCE4A, GABRA4, FST, CD300A, GYPE, NOTCH1, SPINT4, LRRC56, GFRA3, ECM1, PDE7B, CWC15, ACOT1, PCDHA2, TXN, PYCARD, GNRH1, NOTUM, ERMN, ARFRP1, GRAP2,
MYL7, ACTL10, BAD, UPK1A, MS4A7, CCDC170, SPMIP10, RSPO3, IGFL2, RPS5, MSX2, PALMD, SP4, RPL36AL, ABCC2, MMP28, OASL, CD8A, AKR1B15, ANKS4B, CD163, ZNF575, MELTF, SULT6B1, ITIH6,
LRRIQ4, LYN, OR51B5, C1orf162, CHCHD3, PBOV1, RPS15A, CIST1, GATA2, ALG10B, CARD6, C9orf152, DNAAF1, RPL23A, CSRNP3, LAX1, HCRTR1, NR2F2, JCHAIN, ERVV-1, PYROXD1, RAD21L1, SERPINB3, LOC114841035, MARCKSL1,
ZAR1, CLEC17A, GCOM1, FOXO3, COX6C, ZNF804B, STK31, GNAS, OR2A1, HSPB9, CCDC159, GREP1, RNF41, STYXL2, SLC17A6, DLK2, TMPRSS3, NKD2, PQBP1, NYAP2, FGFBP2, FOXD3, ARHGAP20, CMPK2, OSTC,
PDZD9, ABCG5, POLR2I, MPL, GJA9, AMN, ARR3, GARS1, CYP27B1, GATA1, ADRB3, CEP295NL, PITX1, CA9, PIGZ, MROH5, HAMP, SPMIP3, TEX13C, PHF13, LIPC, SLC37A4, UPK2, HPCAL4, F5,
DCST1, TACSTD2, SPTAN1, IMPG2, CCDC42, SUPT20HL1, TAS2R30, RAC1, MESP1, CEP350, BAHCC1, MDFIC2, NOS2, GABRR3, PRR29, HELT, MAGED4, PGA5, NPHP3, TCAIM, TNMD, LRRD1, RAD51AP2, ARHGAP36, MARK1,
RPLP1, MERTK, CHCT1, IL12RB1, BRF1, CFLAR, PDAP1, PERM1, ATOH1, MMP13, CCDC186, PLXNA4, ZEB1, LYST, VPS51, C1QTNF7, IQCM, TSKS, CCR9, EXD1, IRGM, LEPROTL1, NPY2R, MRRF, CLXN,
LIX1, TLK2, FOXP3, SPRR2F, CABIN1, MFAP5, SERP1, CHD8, PCDHGA2

Silenced gene: SLC25A27
